Organism: Homo sapiens
Source: Harmonizome dataset Tahoe Therapeutics Tahoe 100M Perturbation Atlas
Set type: drug perturbation
Association: gene-drug perturbation associations by differential expression of gene following drug perturbation
Measurement: gene expression by RNA-seq

Increased expression (100):
- RPS6 (ribosomal protein S6)
- EEF1A1 (eukaryotic translation elongation factor 1 alpha 1)
- ITGA2 (integrin subunit alpha 2)
- HSPA8 (heat shock protein family A (Hsp70) member 8)
- RCOR1 (REST corepressor 1)
- HSP90AB1 (heat shock protein 90 alpha family class B member 1)
- EGFR (epidermal growth factor receptor)
- RPS12 (ribosomal protein S12)
- ATXN1 (ataxin 1)
- RPL3 (ribosomal protein L3)
- HSP90AA1 (heat shock protein 90 alpha family class A member 1)
- CENPF (centromere protein F)
- SLC2A1 (solute carrier family 2 member 1)
- SEPTIN9 (septin 9)
- AREG (amphiregulin)
- NPM1 (nucleophosmin 1)
- NCEH1 (neutral cholesterol ester hydrolase 1)
- VCL (vinculin)
- FHL2 (four and a half LIM domains 2)
- LAMA4 (laminin subunit alpha 4)
- RPS8 (ribosomal protein S8)
- EEF1G (eukaryotic translation elongation factor 1 gamma)
- RPS19 (ribosomal protein S19)
- DSPP (dentin sialophosphoprotein)
- RPS2 (ribosomal protein S2)
- EGR1 (early growth response 1)
- EIF3A (eukaryotic translation initiation factor 3 subunit A)
- CPOX (coproporphyrinogen oxidase)
- AKAP9 (A-kinase anchoring protein 9)
- YAP1 (Yes1 associated transcriptional regulator)
- ITGA6 (integrin subunit alpha 6)
- YBX1 (Y-box binding protein 1)
- KTN1 (kinectin 1)
- ZSWIM6 (zinc finger SWIM-type containing 6)
- HIVEP2 (HIVEP zinc finger 2)
- EMP1 (epithelial membrane protein 1)
- YWHAZ (tyrosine 3-monooxygenase/tryptophan 5-monooxygenase activation protein zeta)
- SGMS2 (sphingomyelin synthase 2)
- DNAJC5 (DnaJ heat shock protein family (Hsp40) member C5)
- RPS4X (ribosomal protein S4 X-linked)
- MYH9 (myosin heavy chain 9)
- RPL17-C18orf32 (RPL17-C18orf32 readthrough)
- DCBLD2 (discoidin, CUB and LCCL domain containing 2)
- SMAD3 (SMAD family member 3)
- RPS3 (ribosomal protein S3)
- RPL19 (ribosomal protein L19)
- FAT1 (FAT atypical cadherin 1)
- MACF1 (microtubule actin crosslinking factor 1)
- ASPH (aspartate beta-hydroxylase)
- NUP50 (nucleoporin 50)
- MPP2 (MAGUK p55 scaffold protein 2)
- PABPC1 (poly(A) binding protein cytoplasmic 1)
- APLP2 (amyloid beta precursor like protein 2)
- AKAP13 (A-kinase anchoring protein 13)
- MKI67 (marker of proliferation Ki-67)
- DOCK5 (dedicator of cytokinesis 5)
- NTSR1 (neurotensin receptor 1)
- AHNAK (AHNAK nucleoprotein)
- SFPQ (splicing factor proline and glutamine rich)
- ABR (ABR activator of RhoGEF and GTPase)
- ITPRID2 (ITPR interacting domain containing 2)
- SLC12A2 (solute carrier family 12 member 2)
- AKAP12 (A-kinase anchoring protein 12)
- RPL21 (ribosomal protein L21)
- BRD2 (bromodomain containing 2)
- GATAD2A (GATA zinc finger domain containing 2A)
- JARID2 (jumonji and AT-rich interaction domain containing 2)
- MT2A (metallothionein 2A)
- PPP3CA (protein phosphatase 3 catalytic subunit alpha)
- RPL37A (ribosomal protein L37a)
- SNX9 (sorting nexin 9)
- TPM3 (tropomyosin 3)
- DSCAM (DS cell adhesion molecule)
- BCL2L1 (BCL2 like 1)
- DUSP4 (dual specificity phosphatase 4)
- LOC102724023 (glutamine amidotransferase class 1 domain containing 3B)
- GOLGB1 (golgin B1)
- MYO5B (myosin VB)
- RPS17 (ribosomal protein S17)
- EIF4G2 (eukaryotic translation initiation factor 4 gamma 2)
- DST (dystonin)
- VMP1 (vacuole membrane protein 1)
- RPL32 (ribosomal protein L32)
- POTEF (POTE ankyrin domain family member F)
- SUPT16H (SPT16 homolog, facilitates chromatin remodeling subunit)
- SGPP2 (sphingosine-1-phosphate phosphatase 2)
- RPL11 (ribosomal protein L11)
- SPTAN1 (spectrin alpha, non-erythrocytic 1)
- ITGB1 (integrin subunit beta 1)
- SLCO1B3-SLCO1B7 (SLCO1B3-SLCO1B7 readthrough)
- HSPA9 (heat shock protein family A (Hsp70) member 9)
- EFNB2 (ephrin B2)
- MCL1 (MCL1 apoptosis regulator, BCL2 family member)
- NAALADL2 (N-acetylated alpha-linked acidic dipeptidase like 2)
- KIF1B (kinesin family member 1B)
- RPL26 (ribosomal protein L26)
- MAN1A1 (mannosidase alpha class 1A member 1)
- SRRM1 (serine and arginine repetitive matrix 1)
- SFTPA2 (surfactant protein A2)
- GOLGA4 (golgin A4)

Decreased expression (100):
CD55, CD36, FERMT1, GPRC5A, PTMA, IER3, HDAC2, SCD, FRAS1, IMMP2L, FHIT, RPS24, RAD51B, RUNX2, IGFBP3, ACTG1, HPGD, KLF5, OXR1, AOPEP, SERPINB1, SERINC5, S100A6, ERO1A, OSBPL3,
ITGB4, PPFIBP1, KPNB1, MTHFD1L, ESYT2, HMGA2, LRP8, HSPA5, HIBADH, RBM25, PALS2, NPEPPS, PARD3, RPL35A, TAF1D, VDAC1, TANC1, NFIA, PAN3, RREB1, MBNL1, NEMF, MTAP, NR4A2, GNAT3,
KLK6, KDM3A, HNRNPD, TOP1, EPS8, SQSTM1, ZBTB7C, TAF15, ANKIB1, MARK3, SLC25A36, ANKRD28, ANXA4, TMEM123, LMO7, PATJ, ZMYM2, SEMA3B, ANAPC5, SLCO1B3, ARF1, XPO7, MGAT5, KLK10, USP3,
AGPAT3, NAPG, TPT1, ANK3, PTPN12, PCNX1, ICA1, CLASP2, PTBP2, SREBF2, LMAN1, NEK7, IARS1, S100A10, DIAPH2, SERPINB5, STRN3, NT5DC3, TBL1XR1, DDIT4, CD2AP, LOC112694756, MARCHF6, BMP4, MAP4K5

Gene list: Pasireotide (acetate)_SW48
Pasireotide (acetate) perturbation in SW48 cell line (Tahoe Therapeutics)
